Organism: Homo sapiens
Source: Harmonizome dataset Tahoe Therapeutics Tahoe 100M Perturbation Atlas
Set type: drug perturbation
Association: gene-drug perturbation associations by differential expression of gene following drug perturbation
Measurement: gene expression by RNA-seq

Increased expression (100):
- DTNA (dystrobrevin alpha)
- EEF2 (eukaryotic translation elongation factor 2)
- LSAMP (limbic system associated membrane protein)
- LOC112694756 (uncharaterized LOC112694756)
- TRIO (trio Rho guanine nucleotide exchange factor)
- FLNA (filamin A)
- FTH1 (ferritin heavy chain 1)
- PPP1R15A (protein phosphatase 1 regulatory subunit 15A)
- RPL21 (ribosomal protein L21)
- FGFR1 (fibroblast growth factor receptor 1)
- PRKCE (protein kinase C epsilon)
- CD109 (CD109 molecule)
- EPB41L2 (erythrocyte membrane protein band 4.1 like 2)
- RPL13A (ribosomal protein L13a)
- P4HB (prolyl 4-hydroxylase subunit beta)
- PLEC (plectin)
- HOOK2 (hook microtubule tethering protein 2)
- GOLGA4 (golgin A4)
- ADM (adrenomedullin)
- RPS12 (ribosomal protein S12)
- HDAC9 (histone deacetylase 9)
- RNF145 (ring finger protein 145)
- HSP90B1 (heat shock protein 90 beta family member 1)
- RBPJ (recombination signal binding protein for immunoglobulin kappa J region)
- SLC2A1 (solute carrier family 2 member 1)
- UBA6 (ubiquitin like modifier activating enzyme 6)
- WDR45B (WD repeat domain 45B)
- MSI2 (musashi RNA binding protein 2)
- PFKFB3 (6-phosphofructo-2-kinase/fructose-2,6-biphosphatase 3)
- FLNC (filamin C)
- HELZ (helicase with zinc finger)
- GNPDA1 (glucosamine-6-phosphate deaminase 1)
- PPFIA1 (PPFI scaffold protein A1)
- TEX14 (testis expressed 14, intercellular bridge forming factor)
- UAP1 (UDP-N-acetylglucosamine pyrophosphorylase 1)
- NUP58 (nucleoporin 58)
- TPM2 (tropomyosin 2)
- DDIT4 (DNA damage inducible transcript 4)
- CXCL8 (C-X-C motif chemokine ligand 8)
- RAD23B (RAD23 nucleotide excision repair protein B)
- HSP90AB1 (heat shock protein 90 alpha family class B member 1)
- ADAM32 (ADAM metallopeptidase domain 32)
- RPS17 (ribosomal protein S17)
- BTAF1 (B-TFIID TATA-box binding protein associated factor 1)
- RNMT (RNA guanine-7 methyltransferase)
- COBLL1 (cordon-bleu WH2 repeat protein like 1)
- USP36 (ubiquitin specific peptidase 36)
- CRIM1 (cysteine rich transmembrane BMP regulator 1)
- EFNA5 (ephrin A5)
- TENT4A (terminal nucleotidyltransferase 4A)
- ARHGAP32 (Rho GTPase activating protein 32)
- ADAM9 (ADAM metallopeptidase domain 9)
- EEF1D (eukaryotic translation elongation factor 1 delta)
- FBXO42 (F-box protein 42)
- PDPK1 (3-phosphoinositide dependent protein kinase 1)
- TFRC (transferrin receptor)
- RPL37A (ribosomal protein L37a)
- GBE1 (1,4-alpha-glucan branching enzyme 1)
- HILPDA (hypoxia inducible lipid droplet associated)
- ENO2 (enolase 2)
- ABL2 (ABL proto-oncogene 2, non-receptor tyrosine kinase)
- TAC4 (tachykinin precursor 4)
- COPA (coat protein complex I subunit alpha)
- MIMS1 (mitochondrial inner membrane structural 1)
- USP3 (ubiquitin specific peptidase 3)
- ARF4 (ARF GTPase 4)
- KDM3A (lysine demethylase 3A)
- SLC2A3 (solute carrier family 2 member 3)
- INTS6 (integrator complex subunit 6)
- FOXO3 (forkhead box O3)
- NCOR2 (nuclear receptor corepressor 2)
- OGT (O-linked N-acetylglucosamine (GlcNAc) transferase)
- HDAC3 (histone deacetylase 3)
- MYC (MYC proto-oncogene, bHLH transcription factor)
- YBX1 (Y-box binding protein 1)
- KMT2E (lysine methyltransferase 2E (inactive))
- H1-0 (H1.0 linker histone)
- YTHDC1 (YTH N6-methyladenosine RNA binding protein C1)
- PPP6R3 (protein phosphatase 6 regulatory subunit 3)
- PPP2R2C (protein phosphatase 2 regulatory subunit Bgamma)
- EPG5 (ectopic P-granules 5 autophagy tethering factor)
- SUPT5H (SPT5 homolog, DSIF elongation factor subunit)
- MYH9 (myosin heavy chain 9)
- DHFR (dihydrofolate reductase)
- ATF3 (activating transcription factor 3)
- FNIP1 (folliculin interacting protein 1)
- GLS2 (glutaminase 2)
- LRRC8C (leucine rich repeat containing 8 VRAC subunit C)
- RBM33 (RNA binding motif protein 33)
- RPL11 (ribosomal protein L11)
- RAB6A (RAB6A, member RAS oncogene family)
- CTBP2 (C-terminal binding protein 2)
- PSMD14 (proteasome 26S subunit, non-ATPase 14)
- MARCHF6 (membrane associated ring-CH-type finger 6)
- DYRK1A (dual specificity tyrosine phosphorylation regulated kinase 1A)
- FBL (fibrillarin rRNA 2'-O-methyltransferase)
- SAFB2 (scaffold attachment factor B2)
- MAD1L1 (mitotic arrest deficient 1 like 1)
- TEAD1 (TEA domain transcription factor 1)
- FAM193A (family with sequence similarity 193 member A)

Decreased expression (100):
- VIM (vimentin)
- AKAP12 (A-kinase anchoring protein 12)
- VCL (vinculin)
- GAPDH (glyceraldehyde-3-phosphate dehydrogenase)
- PLEKHA5 (pleckstrin homology domain containing A5)
- ERRFI1 (ERBB receptor feedback inhibitor 1)
- AHNAK (AHNAK nucleoprotein)
- ASPH (aspartate beta-hydroxylase)
- PLOD2 (procollagen-lysine,2-oxoglutarate 5-dioxygenase 2)
- ALCAM (activated leukocyte cell adhesion molecule)
- SAMD3 (sterile alpha motif domain containing 3)
- MAP4K4 (mitogen-activated protein kinase kinase kinase kinase 4)
- PRKG1 (protein kinase cGMP-dependent 1)
- ADAM19 (ADAM metallopeptidase domain 19)
- SMURF2 (SMAD specific E3 ubiquitin protein ligase 2)
- CD44 (CD44 molecule (IN blood group))
- MAML2 (mastermind like transcriptional coactivator 2)
- ENKUR (enkurin, TRPC channel interacting protein)
- LIMS1 (LIM zinc finger domain containing 1)
- ACTR2 (actin related protein 2)
- EXT1 (exostosin glycosyltransferase 1)
- KIAA1549L (KIAA1549 like)
- RTN4 (reticulon 4)
- SDCCAG8 (SHH signaling and ciliogenesis regulator SDCCAG8)
- RBMS1 (RNA binding motif single stranded interacting protein 1)
- LDHA (lactate dehydrogenase A)
- TXNRD1 (thioredoxin reductase 1)
- DPYD (dihydropyrimidine dehydrogenase)
- CDK17 (cyclin dependent kinase 17)
- PABPC1 (poly(A) binding protein cytoplasmic 1)
- KIAA1217 (KIAA1217)
- PTPRG (protein tyrosine phosphatase receptor type G)
- ANTXR2 (ANTXR cell adhesion molecule 2)
- PDE4D (phosphodiesterase 4D)
- CDK6 (cyclin dependent kinase 6)
- TPM4 (tropomyosin 4)
- CALM1 (calmodulin 1)
- BMAL2 (basic helix-loop-helix ARNT like 2)
- SIPA1L1 (signal induced proliferation associated 1 like 1)
- FRMD6 (FERM domain containing 6)
- FOXP1 (forkhead box P1)
- SRGAP1 (SLIT-ROBO Rho GTPase activating protein 1)
- IMMP2L (inner mitochondrial membrane peptidase subunit 2)
- CTSB (cathepsin B)
- ITGB1 (integrin subunit beta 1)
- ANO6 (anoctamin 6)
- HMGA2 (high mobility group AT-hook 2)
- CAVIN1 (caveolae associated protein 1)
- RFX8 (regulatory factor X8)
- C2CD2 (C2 calcium dependent domain containing 2)
- STC1 (stanniocalcin 1)
- NAMPT (nicotinamide phosphoribosyltransferase)
- NTM (neurotrimin)
- YWHAZ (tyrosine 3-monooxygenase/tryptophan 5-monooxygenase activation protein zeta)
- CALD1 (caldesmon 1)
- NALF1 (NALCN channel auxiliary factor 1)
- ANK3 (ankyrin 3)
- RAD21 (RAD21 cohesin complex component)
- PTMA (prothymosin alpha)
- GPC6 (glypican 6)
- TXNIP (thioredoxin interacting protein)
- HSP90AA1 (heat shock protein 90 alpha family class A member 1)
- RAI14 (retinoic acid induced 14)
- SASH1 (SAM and SH3 domain containing 1)
- KYNU (kynureninase)
- ZEB1 (zinc finger E-box binding homeobox 1)
- TNNC1 (troponin C1, slow skeletal and cardiac type)
- EIF4G2 (eukaryotic translation initiation factor 4 gamma 2)
- PTPRD (protein tyrosine phosphatase receptor type D)
- ITGA6 (integrin subunit alpha 6)
- PLCB1 (phospholipase C beta 1)
- NAV1 (neuron navigator 1)
- IFI16 (interferon gamma inducible protein 16)
- MAP1B (microtubule associated protein 1B)
- PGK1 (phosphoglycerate kinase 1)
- MAP3K20 (mitogen-activated protein kinase kinase kinase 20)
- MMP12 (matrix metallopeptidase 12)
- ETS1 (ETS proto-oncogene 1, transcription factor)
- DOCK4 (dedicator of cytokinesis 4)
- EIF1 (eukaryotic translation initiation factor 1)
- YBX3 (Y-box binding protein 3)
- PITPNC1 (phosphatidylinositol transfer protein cytoplasmic 1)
- BPTF (bromodomain PHD finger transcription factor)
- EMP1 (epithelial membrane protein 1)
- ANKRD28 (ankyrin repeat domain 28)
- NT5E (5'-nucleotidase ecto)
- KLF7 (KLF transcription factor 7)
- JMJD1C (jumonji domain containing 1C)
- RIGI (RNA sensor RIG-I)
- ELL2 (elongation factor for RNA polymerase II 2)
- BMPR2 (bone morphogenetic protein receptor type 2)
- OSMR (oncostatin M receptor)
- VEPH1 (ventricular zone expressed PH domain containing 1)
- ETV6 (ETS variant transcription factor 6)
- MACF1 (microtubule actin crosslinking factor 1)
- MAP4 (microtubule associated protein 4)
- ABL1 (ABL proto-oncogene 1, non-receptor tyrosine kinase)
- CDC42BPA (CDC42 binding protein kinase alpha)
- DLC1 (DLC1 Rho GTPase activating protein)
- ARHGAP18 (Rho GTPase activating protein 18)

Gene list: Niclosamide (olamine)_LOX-IMVI
Niclosamide (olamine) perturbation in LOX-IMVI cell line (Tahoe Therapeutics)
